CB-42-EI79_0.1uM
Homo sapiens, Harmonizome dataset NIBR DRUG-seq U2OS MoA Box Gene Expression Profiles

Dose=0.1uM, Fludarabine Phosphate, Purine Antagonists targeting DCK, POLA1, RRM1 (Novartis, 30751)

Link: https://pubchem.ncbi.nlm.nih.gov/compound/30751
Set type: drug perturbation
Association: gene-drug perturbation associations by differential expression of gene following drug perturbation
Measurement: gene expression by RNA-seq

Increased expression (142):
TIMM8B, CDC20, RPL34, APRT, HSPB1, MYL6, RUVBL2, UBB, RPL38, TNNT1, EIF3G, STOML2, NUDC, RPL28, SNRPD2, RPS5, KRT18, C19orf33, TIMP1, NDUFA11, RPL35A, KRT17, PAFAH1B3, RPLP1, RPL18,
YIF1A, UBC, IDH3G, BLVRB, GSTP1, GAPDH, TUBB4B, S100A11, RABAC1, SNRPB, RPS9, CCNI, RPS28, CIAO2B, TUFM, RPL18A, DAD1, S100A9, RPL37A, ATP5MF, NDUFA3, CST3, BOLA2B, COX8A, PHPT1,
CCT7, NDUFB11, RPLP2, PPDPF, SRP14, SSNA1, RPL14, PFN1, HMGA1, MVP, IFITM3, LSM7, PSMB3, TSTD1, ROMO1, SELENOM, PSMA7, PSMC3, TSPO, RPL37, COX4I1, ZNRD2, MRPL36, FES, EIF5AL1,
KRT81, NDUFS8, HSD17B10, SCAND1, MDK, GSDMD, RPS11, S100A6, SLC3A2, PRDX5, PTOV1, MZT2B, KRT8, NAA10, RPS15, MZT2A, MRPL30, NDUFS7, RANBP1, TRAP1, NDUFA13, ADRM1, ETHE1, TPM2, IMPDH2,
RPS19, COX6B1, PFDN2, VAPA, A1BG, ATOX1, SF3B6, PPIH, MT2A, C12orf57, ASL, PRDX2, NDST1, FIS1, C19orf53, BOP1, ACOD1, ZDHHC12, FKBP2, MT1X, RPP21, MRPL41, FAU, S100A2, CTSK,
CORO1B, GUK1, PPIB, YIF1B, EDF1, GPS2, NME1-NME2, COPE, BCL2L12, GSTO1, MRPS21, CLTB, NOP56, LOC112694756, CENPX, AURKAIP1, MRPL37

Decreased expression (105):
MASTL, DESI2, PDCD6IP, MAP2K1, RTN4, HIBADH, TENM2, CCN2, UBE2E1, PDIA6, IDS, RHOB, SUN3, KIF20B, RTF2, CCNK, ANXA10, AFG3L2, PLCE1, NAE1, CAP1, ERLIN2, TSLIG2, DHRS2, PPP1CC,
HLA-B, COMMD7, FSTL1, ACTG1, CTSB, OS9, RAP2A, WASHC2C, TJAP1, KMT2E, SF3A1, LANCL1, CKAP4, VMP1, ZFAND1, DDX17, ACO1, EXT2, HEATR3, RHOBTB3, HNRNPD, PER3, RACGAP1, AAR2, COPS2,
ECE1, SNX6, RPS20, MAEA, PLEKHG4, PINK1, YWHAQ, UBR7, ESYT1, TAF4, TMEM18, SRFBP1, HSPA9, CNN3, CALCOCO2, TTF2, ATP6AP1, C5orf15, TTC3, CDK1, PLK2, TUBB6, ABCC1, SSTR2, RPS3A,
MRPL44, EBPL, MRPL45, MTMR11, ACTR5, WDR41, PANK4, BCOR, SAP130, SBF2, MARK3, PGM1, TESK2, DONSON, SLC16A1, SARAF, RTN3, RPS4X, FBXO7, BZW2, PCBP1, RPS12, DYNC1LI2, BCAR3, TUSC1,
VIRMA, FAR1, BCAP31, ZDHHC4, POLR1A
